Experiment: FOXD4L6 SIRNA BT549 HUMAN GSE79586 RNASEQ DOWN
Species: Homo sapiens
Database: ChEA3 benchmark signatures
Content: genes that go down after a single transcription factor is knocked out, knocked down or overexpressed (GEO study)

Genes (266):
ABL1, ABL2, ACACA, ACTG1, ACTN4, ADIPOR2, AHCTF1, AHCY, AHNAK, ALDH7A1, ANLN, ANP32E, ARHGEF12, ARL6IP1, ARPC5, ASPM, ATAD2, ATP5F1B, BAZ1B, CBX1, CBX3, CBX5, CBX6, CCNB1, CD109,
CD164, CD99L2, CDC20, CDCA2, CELF1, CELSR1, CENPE, CENPF, CHD3, CHST3, CHTF8, CKAP2, CKAP5, CKS1B, CLIC4, CNN3, COL12A1, CSE1L, CTNNAL1, DAZAP1, DEK, DEPDC1, DERL1, DFFA, DHCR24,
DHCR7, DHFR, DHX9, DNAJC11, DNMT1, DPYSL2, DSP, DST, DYNC1H1, ECT2, EEF2, EIF4G1, ELAVL1, ENAH, EPAS1, EPHA2, EXTL3, FADS1, FADS2, FAM91A1, FANCI, FAT1, FDFT1, FDPS, FLNA,
FN1, FOXM1, FSTL1, FUS, GANAB, GAPDH, GLO1, GMFB, GNAS, GNB1, GNG12, GRN, H2AZ1, HDAC1, HIPK2, HLTF, HMGB1, HMGB3, HMGCR, HMGCS1, HMGN2, HNRNPA0, HNRNPA2B1, HNRNPA3, HNRNPH1,
HNRNPR, HNRNPU, HNRNPUL1, HP1BP3, HSP90AA1, HSP90B1, HUWE1, ICMT, IDS, ILF3, IPO5, IPO9, IRAK1, KIF11, KIF20A, KIF2C, KIF4A, LAMP1, LBR, LMNB1, LMNB2, LNPEP, LPCAT1, MACF1, MAF1,
MAGT1, MAP1B, MAPRE1, MAZ, MCM3, MCM4, MCM7, MET, MKI67, MLEC, MLLT1, MORF4L2, MT-ATP6, MT-CYB, MT-ND1, MT-ND2, MT-ND4, MT-ND5, MTCL2, MTPN, MTRNR2L12, MYBL2, MYL9, MYO10, NCAPD2,
NCAPG2, NEMP1, NFIB, NIBAN1, NONO, NOTCH2, NSD2, NSD3, NUCKS1, NUCLEOLIN, NUP155, NUP188, NUP205, OSGIN2, PABIR2, PACS1, PAICS, PAK2, PALM2AKAP2, PANK3, PAPOLA, PARP1, PBK, PBRM1, PCBP2,
PCNA, PDIA3, PDIA4, PDXK, PFAS, PGAM4, PIK3R3, PKM, PLBD2, POLR2A, PPIA, PRC1, PRKDC, PRPF8, PRRC2A, PRRC2B, PRUNE2, PSIP1, PTMA, PTP4A1, PTPN14, PTPRF, QSER1, RAD21, RAD23B,
RAN, RBBP4, RBMX, RC3H2, RCC1, RERE, ROBO1, RRM2, SDC4, SERF2, SGCB, SH3PXD2A, SHISA5, SLC22A5, SLC25A24, SLC25A37, SLC25A5, SLC4A7, SLC7A1, SMC2, SMC4, SNRPB, SOAT1, SPAG5, SPECC1L,
SRRM2, SUPT16H, SURF4, SYNE2, TAGLN2, TARS1, TBL1XR1, TCEA1P2, TEAD1, TFDP1, TGOLN2, TLN1, TMEM106C, TMPO, TNPO1, TOP2A, TPR, TPX2, TRPS1, TTYH3, TUBA1B, TUBB2A, TWSG1, TXNRD1, TYMS,
U2AF2, UBB, UBE3C, UBL3, UBN1, UBR4, UHMK1, USP1, USP22, VCP, VGLL3, XPO5, XPOT, XRCC5, XRCC6, YBX1
